# AA-88-PJ86_0.1uM

Organism: Homo sapiens
Source: Harmonizome dataset NIBR DRUG-seq U2OS MoA Box Gene Expression Profiles
Set type: drug perturbation
Association: gene-drug perturbation associations by differential expression of gene following drug perturbation
Measurement: gene expression by RNA-seq

Dose=0.1uM, 3-chloro-5-(7-chloro-1-propyl-1H-benzo[d]imidazol-2-yl)-N-(6-methylpyridin-3-yl)pyridin-2-amine, mgluR5 Antagonists targeting GRM5 (Novartis, 51033723)

Increased expression (3):
PPDPF, PGP, UNCX

Decreased expression (1):
MAGED1

Link: https://pubchem.ncbi.nlm.nih.gov/compound/51033723
